Organism: Mus musculus
Source: Enrichr library RNAseq Automatic GEO Signatures Mouse
Set type: genes differentially expressed between conditions of a GEO RNA-seq study

Up-regulated or higher (250):
Clec1b, Rnf111, Gdf15, Chka, Angptl8, Gm42715, Arl13b, Dynlt2b, Nuak2, Ptprc, Hhat, Sox9, Atf4, Rbm15, Adh7, Skida1, Cyp4f17, 1700048O20Rik, Cops7b, Cyp2b13, Ro60, BC029214, Hsd3b2, Phf14, 2610524H06Rik,
Zfp267, 4930444P10Rik, Rab23, BC024139, Pik3c2b, CAAA01180111.1, Gpr160, Slc17a8, Mapk1ip1, GM20721, Surf2, Zfp820, Il18, Ppm1h, Gm43960, Tspan32, Map3k1, Gm20708, Maf, Gm21244, Hes1, Pirb, Rslcan18, Irf1, Ccn1,
Doc2g, Prpf39, CH25-588N10.2, H2-Q7, Fam133b, Zfp329, Gm3336, Gbp4, Zfp932, Mapk12, Mrpl18, Tbp, Prickle2, Erp27, Uty, Enah, Ppp2r5a, Trmt1l, Cxcl1, Sat1, Pdk4, Ccnyl1, Cers4, Nr1h5, Slco1a8,
Ifi203, Smpd2, Zfp715, Atp8a1, Tbx3, Ppp1r3c, Lonrf3, Plscr4, Gapdhrt, Qng1, Mmp12, Reep1, Stab2, Ccl25, Ccar1, Ap1s3, Mindy2, GM20678, Sfxn3, Sfxn4, Skint4, Parp16, Swt1, Nckap5, Vwa7,
Zfp626, Rrm1, Mblac2, H2-Q6, Ccdc120, Gm44984, Lpar6, C920009B18Rik, Rbm25, GM10025, Osgin1, Zfp36l1, Zfp28, Iffo1, Fos, Cstf3, Ube2d2b, Aph1c, Dynlt1c, Rgs7bp, Gas2l3, Zfp217, Ppp1r1b, Arhgef6, Cyp2u1,
Gm14735, Tardbp, Tm6sf1, 2010315B03Rik, Bicd1, Cfap251, Luc7l3, Ccdc141, Lbr, Hnrnph1, Rnf150, Kit, Cxcl11, Zfp950, Cdk15, Rpl5, Epb41l2, Nr2f2, Rttn, Mbd4, Dlec1, Mug7-ps, Rdh12, Prodh, Gm5148,
Phf11c, Pex26, Rassf1, 9430025C20Rik, Gm38356, Pnpla1, Snrpa1, Prl8a1, Sltm, Gls, Atf3, Ubash3b, Tnnc1, Arrdc3, Zeb2, Srsf1, Kif18a, Adam23, Snapc3, Adamts7, 4930503L19Rik, Adra2b, Cstpp1, D930048N14Rik, Pias3,
Zfp1007, E2f7, Rbms3, Clk4, Ca5b, Cyp4a32, Adam12, Ankrd10, Kyat1, Epha5, Pmvk, Trim65, Ddit3, Tia1, Dab2, Cldn34c1, H2-Q5, GM21897, Vamp2, Slc25a36, Ptgds, Nbea, Ntrk3, Prrg1, Styk1,
Nfkbiz, Egfl7, Knstrn, Zfp870, Clk1, A330044P14RIK, Cenpf, Cdk14, Ccnd2, Ogt, Ldb2, C8a, Dvl2, Pam16, Zfc3h1, Fgf9, Gm29920, Fam161b, Banp, Il1r1, Zfp964, Insig1, Zfp983, Cpsf6, Cdc50c,
Osmr, Tyms, Erdr1x, AW822252, 1700025G04Rik, Zfp773, Efna1, Insl3, Zfp945, Gm20637, Cd46, Id3, Rpgrip1, Samtor, Utp14b, Gm6483, Clec2d, Repin1, Zfp760, Gm5108, Mdga2, Cfhr1, Msantd2, Gm29666, Cd84

Down-regulated or lower (250):
Mia2, Marco, Dcun1d4, Nnt, Map1lc3b, Hmgcs2, Sil1, Sulf2, Them7, Bdh1, Cox15, Iars1, Slc25a44, Btg1, Prok1, Phlpp1, Snx9, Mcm10, Tiparp, Abcg8, Glmp, Got2, Slc38a2, Mogat1, Tgm2,
Btrc, Hba-a2, Tmem164, Eci1, Pstpip2, Fzd8, Acadm, Dhrs4, Ubb-ps, Csad, Adcy1, Tmem185b, Tmbim6, Slc25a32, A630076J17Rik, Gusb, Sf3b3, Mfsd2a, Dgat2, Klhl25, Mbtps1, Chac1, Spryd4, Tcn2, Gpd1,
Hba-a1, Tsc22d3, Vnn1, Tmem267, 1110004F10Rik, Atic, Atp6v0c-ps2, Fitm1, Gpd2, Pcbd2, Got1, Ppp2r1b, Serpina11, Yipf3, Slc13a3, F11, Gm4735, Rcl1, Rnf26, Cops8, Hdlbp, Smg8, Nrp1, Eif6, Gabbr2,
Gna12, Gpi1, Taco1, Cyp2a22, Acsf2, Gas6, Corin, Ppp1r10, Elac2, 1810055G02Rik, Cd36, Bcs1l, Vps53, Ece1, Vps33a, Slc25a20, Cyp4a14, Cdc42ep4, Psmd7, Fosl2, Sgk1, D16Ertd472e, Lgals3bp, Rasgef1b, Ergic1,
Tmem109, Pip4k2c, Psmc5, Bphl, Mrps27, Slc3a2, Ecd, Dhdds, Mtmr9, Cnot1, Gpam, Ctse, Gaa, Tnfrsf1b, 9130401M01Rik, Inhbc, Npc1, Poldip2, Uqcc3, Acox2, Sult2a3, Dnajb12, Mb21d2, Pgd, Xpc,
Acy3, Pnpla7, Fkbp5, App, Spry4, Fahd2a, Elovl6, Crat, St3gal5, Ttc17, Kifbp, Ptpra, Arl4d, Treml4, Khdrbs3, St6gal1, Pdzk1, Haus4, Slc25a30, Uqcc1, Coq10b, A530016L24Rik, Maff, Mtor, Aldh3b3,
Klhdc7a, Tiam2, Smim12, Herpud1, Tmem203, Tmem254, Sars1, Slc25a13, Mafb, Ergic3, Slc44a3, Sult2a1, Acsf3, Oxsm, Ext2, Eif4a-ps4, Ntrk2, Serpina7, Cln8, Sod3, Acly, Anpep, Osbp, Pcsk6, Cpt1a,
Tmem11, Pik3ap1, Fam234a, Gnpat, Nedd4, Aqp9, GM20425, Pex11a, Myo1d, Rgs16, Man2b2, Micu1, Mapkap1, Cdhr5, Il33, Pik3cb, Pik3r4, Odc1, Ndufs2, Tm9sf4, Glns-ps1, Pctp, Zfp750, Stip1, Pglyrp2,
Cap1, Hmgcl, P2ry2, D2hgdh, Fuca1, Exoc3, Abca3, Supv3l1, Tkfc, Spsb4, Rab30, Slc5a6, Serinc2, Zfp518b, Eefsec, Yif1a, Retsat, Akp3, Them6, Abhd4, Il1rn, Ubb, Klb, Apoa4, Ephx1,
Eepd1, Arhgdia, Krt23, Ppp1r3g, Myc, Vwa8, Rcan1, Vps25, Psmf1, Pklr, Nr3c2, Abhd2, Tnfrsf1a, Exoc4, Surf1, Agpat3, Dntt, Slc39a4, Tdg-ps2, Kcnk5, Vnn3, Sms-ps, Ddit4, G6pdx, Pltp

Gene list: Extracts Issue Diphenyl Dphp GSE158265 1
Study: GSE158265
